Organism: Mus musculus (genes given as human orthologs)
Source: Harmonizome dataset RummaGEO Drug Perturbation Signatures
Set type: drug perturbation
Association: gene-drug perturbation associations by differential expression of gene following drug perturbation
Measurement: gene expression by RNA-seq

Increased expression (1180):
ABCA2 ABCC1 ABCC2 ABCC3 ABCC4 ABHD6 ABRA ACAD11 ACER3 ACLY ACOT12 ACOX1 ACP3 ACP6 ACSBG1 ACSL1 ACSL4 ACSS2 ACSS3 ADAMTS1 ADAMTS9 ADAMTSL3 ADGRA1 ADGRA3 ADGRB2
ADGRG1 ADGRG2 ADGRG6 ADGRV1 ADH1C ADM AFDN AFTPH AGAP1 AGGF1 AGL AGRN AHCYL2 AIF1L AJUBA AK4 AKAP12 AKAP9 AKR1E2 ALDH1A2 ALDH1A3 ALDH1L2 ALDH5A1 ALDOA ALDOC
ALG9 ALKBH5 ALS2CL AMIGO1 AMN AMOT AMOTL2 AMPD3 AMT ANGPT1 ANGPTL4 ANK3 ANKRD1 ANKRD33B ANKRD37 ANKRD45 ANLN ANO1 ANXA3 AOX1 APCDD1 APELA APLP1 AQP1 ARAP2
ARC AREG ARFGEF3 ARHGAP22 ARHGAP26 ARHGAP28 ARHGAP42 ARHGEF16 ARHGEF28 ARHGEF3 ARHGEF37 ARHGEF4 ARHGEF5 ARL15 ARL4C ARMC9 ARMH4 ARVCF AS3MT ASB5 ASRGL1 ATF3 ATG9B ATP11A ATP1A1
ATP1B1 ATP2B3 ATP2B4 ATP6V0E2 ATP7B ATP9A AXIN2 B4GALNT2 BACE2 BBS1 BBX BCAM BCAT1 BCHE BCL2 BCL7A BEND5 BHLHE40 BICC1 BICD1 BIN1 BLACAT1 BMP4 BMP6 BNIP3
BNIP3L BPHL BSG BST1 C10orf62 C11orf52 C12orf75 C19orf33 C1orf115 C2CD4A C6orf141 C9orf40 CA12 CA2 CA5B CA9 CACHD1 CACNA1G CADM1 CADPS2 CAMK2N1 CAMSAP3 CAPN5 CAPRIN2 CARD10
CASP8 CAV2 CBR1 CBS CBX7 CCDC136 CCDC141 CCDC148 CCDC39 CCDC50 CCDC57 CCDC85A CCDC88C CCN2 CCP110 CCSER1 CD14 CD24 CD2AP CD34 CD40 CD55 CD82 CDA CDCP1
CDH13 CDH16 CDH2 CDH4 CDH6 CDKL5 CDS1 CELSR1 CELSR2 CEP126 CEP85 CEP97 CFAP47 CFAP54 CFAP69 CFAP70 CFAP96 CFI CFTR CHAC1 CHD5 CHD7 CHD9 CHDH CHIC1
CHKA CHMP4C CHRNB1 CHST13 CIB2 CISH CITED2 CLCF1 CLCN3 CLCN5 CLDN1 CLDN12 CLDN2 CLDN3 CLDN4 CLMN CLRN3 CLSTN2 CLU CLYBL CNNM4 CNOT7 CNTF COBL COL10A1
COL18A1 COL4A3 COL4A4 COTL1 COX4I2 COXFA4L2 CP CPD CPM CPN1 CPOX CRB3 CREB5 CRISP1 CRYBG1 CRYZ CSMD1 CSRNP1 CSTF2 CTH CTNNAL1 CTTNBP2 CTTNBP2NL CTXND1 CUBN
CXADR CXXC5 CYFIP2 CYLD CYP24A1 CYP26A1 CYP4B1 CYSTM1 CYTIP DAAM1 DAB1 DACT2 DALRD3 DAPK1 DBNDD1 DCAF11 DCDC2 DCLK3 DCUN1D4 DDAH1 DDI1 DDIT4 DDIT4L DDO DENND11
DENND3 DGLUCY DHDH DHX32 DIO2 DIPK1A DIXDC1 DKK3 DLEC1 DLEU7 DLL4 DMXL1 DMXL2 DNAAF5 DNAI4 DNAJC22 DNHD1 DNM3 DOCK8 DPP6 DSPP DST DTNA DTNB DUSP10
DUSP14 DUSP16 DUSP5 DUSP6 DUSP8 DYNC2H1 DYNC2LI1 DYRK3 EAF1 ECHDC3 EDN1 EFNA1 EGLN1 EGLN3 EHD4 EHF EID3 EIF2AK3 ELF3 ELFN1 ELMOD1 ELOVL7 EML5 ENAH ENC1
ENPEP ENPP4 ENTREP2 EPB41 EPB41L5 EPCAM EPHA2 EPHA7 EPM2A EPN3 EPOR EPS8L2 ERBB3 ERBB4 ERC2 ERO1A ERRFI1 ESAM ETV4 EVA1A EXOC6 EYA2 EZH1 EZR F2RL1
FAM107B FAM120C FAM135A FAM162A FAM174B FAM184A FAM199X FBF1 FBXL2 FBXO40 FBXO44 FBXO7 FERMT1 FGA FGD3 FGF1 FGF12 FGFR4 FHOD3 FLT4 FLYWCH1 FMN1 FMNL1 FNBP1L FNDC3A
FNDC4 FOLR1 FOSL1 FOXC1 FOXJ1 FOXO3 FREM2 FRMD4B FSD1L FST FUT9 FZD3 FZD6 G6PD GALC GALNT3 GAPDH GATM GBE1 GC GCK GCLC GCLM GCNT2 GCNT4
GDF15 GDNF GGT1 GGT6 GHRL GJB1 GLDC GLIS3 GLT1D1 GLUL GMPR GNAI1 GNAZ GOLM1 GOLM2 GOLT1A GOPC GPER1 GPM6A GPR137B GPR137C GPR35 GPR50 GPR87 GPRC5A
GPRC5C GPT2 GPX3 GRAMD1C GRB7 GRHPR GRIA1 GSR GSS GXYLT2 GYS1 HACD3 HAP1 HBEGF HCN4 HDAC11 HERC3 HGFAC HID1 HIGD1A HILPDA HIP1R HK2 HKDC1 HMGA1
HMGB3 HMGCLL1 HMOX1 HNF1B HNF4A HOGA1 HOMER1 HOOK1 HOXA10 HOXB2 HOXB6 HOXB7 HOXB8 HOXB9 HOXD8 HR HSD17B2 HSPA4L HSPH1 HYCC2 IARS1 ID2 IER3 IFITM10 IFT122
IFT56 IFT57 IGFBP5 IGSF11 IGSF5 IGSF9 IL13RA1 IL17RB IL17RD IL17RE IL34 IL7 INAVA INHBA INKA2 INPP5F INPP5J IPO8 IRF6 IRX1 IRX2 IRX3 IRX5 ITGA2 ITGA3
ITGA6 ITGAV ITGB3 ITGB4 ITGB6 ITGB8 ITIH1 ITPK1 ITPR1 IVNS1ABP JADE2 JAG1 JMJD6 JUN JUND KANK3 KANSL1L KATNAL2 KBTBD11 KCNAB2 KCNC2 KCNC3 KCNH1 KCNH8 KCNJ16
KCNK1 KCNK12 KCNK5 KCNMA1 KCNN2 KCP KCTD1 KCTD11 KCTD12 KDM4B KIAA0232 KIAA0319L KIAA1217 KIAA1614 KIAA1755 KIAA1958 KIF12 KIF16B KIF21A KIF3C KIF5C KIRREL3 KLC2 KLC3 KLF11
KLF5 KLHDC10 KLHDC7A KLHDC8A KLHL1 KLHL14 KLHL32 KRT17 KRT18 KRT19 KRT20 KRT7 KRT8 L1CAM LAD1 LAMA1 LAMA5 LAMB3 LAS1L LDHA LDHB LDHD LEPR LFNG LGR4
LGR6 LHX9 LIF LIN7C LINGO2 LLGL2 LMNB2 LMO1 LOC728743 LONRF3 LPCAT2 LRATD2 LRBA LRP2 LRP8 LRRC75B LRRC8B LRRC8D LRRIQ1 LRRN1 LSR LY6E MACIR MAFF MALRD1
MAP2K1 MAP2K6 MAP3K1 MAP3K11 MAP3K14 MAP3K21 MAP3K4 MAP3K5 MAP3K7CL MAP3K9 MAP7 MAP9 MAPK13 MAPK4 MARCHF9 MASP1 MATCAP2 MBOAT2 MBP MCTP2 MDM2 ME1 MED12L MEGF10 MEGF6
METTL26 METTL27 MEX3A MFAP3L MFSD6 MGARP MGAT4A MIA2 MIF MIGA1 MIMS1 MINAR2 MINDY4 MIP MIPOL1 MISP MLLT3 MME MMP9 MORN4 MOXD1 MPP2 MRS2 MSH3 MSI2
MSRA MT3 MTCL1 MTCL3 MTHFD1L MTMR10 MTMR11 MTOR MXI1 MYCBPAP MYO18A MYO5B MYO5C MYO6 N4BP3 NAA35 NABP1 NADK2 NARF NAV2 NBEAL2 NCALD NCOA7 NDRG1 NDRG2
NEBL NEDD4L NEK4 NES NET1 NEURL4 NFIB NFKB1 NFKBIZ NIPAL3 NIPSNAP1 NKX2-3 NLRP10 NMNAT3 NOCT NOPCHAP1 NPL NPNT NQO1 NR1H4 NR3C2 NRCAM NRG1 NRP1 NSD2
NSUN2 NSUN3 NT5C3A NT5E NTM NTN1 NTN4 NUAK2 NUDT12 NUP210 NWD2 ODAPH ODC1 OGT OPLAH OSBPL3 OSGIN1 OTUD1 OXR1 OXTR P3H2 P4HA1 P4HA2 PAFAH1B3 PAK6
PAMR1 PAPLN PAQR5 PARD6B PARM1 PATJ PATZ1 PAX8 PCBD1 PCGF6 PCSK5 PCSK9 PCTP PCYT1B PDE7A PDGFB PDGFC PDGFD PDK1 PDK4 PDLIM4 PDXP PDZK1IP1 PERP PEX11A
PFKFB3 PFKL PFKP PGAM1 PGAP6 PGCKA1 PGD PGF PGK1 PGM1 PGPEP1 PHC2 PHGDH PHYHIPL PIGQ PIK3CB PIM3 PIP5K1B PITPNC1 PITPNM3 PKHD1 PKIA PKLR PKM PKP1
PKP2 PKP4 PLA2G7 PLAT PLAUR PLCD4 PLCH1 PLCXD1 PLEKHA7 PLEKHB1 PLEKHB2 PLEKHH1 PLEKHH2 PLEKHM3 PLIN2 PLPPR3 PLSCR2 PLXNA2 PLXNB1 PM20D1 PMAIP1 PNPLA6 PNPO PNRC1 PODXL
POLB POLD3 POLR1B POLR3G POU3F3 PPL PPM1J PPP1R26 PPP1R3B PPP1R9A PPP2R3A PPP2R5B PPP4R4 PRELID2 PREX2 PRKAA2 PRKAB1 PRKCA PRKCI PRKCZ PRKG2 PRKX PROB1 PROC PRODH
PROM1 PROSER2 PRR15 PRRG4 PRXL2A PSD3 PSD4 PTBP3 PTCHD4 PTGER4 PTPN13 PTPN3 PTPN4 PTPRJ PTPRK PTPRT PXDC1 PXN PYGL PYROXD1 RAB11FIP5 RAB20 RAB3IP RAB6B RABGGTA
RALGAPA2 RALGPS1 RAP1GAP RAP1GAP2 RARRES2 RASA2 RASGRF2 RASL12 RASSF6 RASSF7 RB1 RBM38 RBM47 RCAN2 RCOR2 RDH10 RDH12 REEP1 REST RETREG1 REXO2 RFK RGS11 RHBDL2 RHOB
RHOBTB1 RHPN1 RIC3 RIDA RIF1 RIMS2 RIPK4 RIPOR2 RND1 RNF152 RNF180 RNF217 RNF32 ROBO2 RORA RORC RPGRIP1L RPS6KA1 RRAGB RTKN RTL5 RTL6 SACK1G SALL1 SAMD10
SAMD12 SAMD9L SAXO2 SBK1 SCIN SCN5A SCX SDC4 SDK1 SEC14L2 SEL1L3 SEMA3C SEMA3F SEMA4A SEMA4D SEMA5A SEMA6A SEMA7A SEPHS2 SEPTIN4 SERINC2 SERPINA10 SERPINA6 SERPINE1 SERPINE2
SESTD1 SGCD SGMS1 SGMS2 SH3BGRL2 SH3BP2 SH3D19 SH3TC1 SH3TC2 SHANK2 SHB SHROOM2 SHROOM3 SHROOM4 SHTN1 SIAH2 SIGIRR SIKE1 SIM1 SINHCAF SKAP1 SKIL SLC12A2 SLC12A7 SLC16A10
SLC16A11 SLC16A12 SLC16A13 SLC16A2 SLC16A3 SLC17A3 SLC20A1 SLC22A23 SLC22A4 SLC22A5 SLC25A13 SLC25A21 SLC25A25 SLC25A30 SLC25A34 SLC2A1 SLC2A3 SLC30A9 SLC34A2 SLC35F3 SLC35G1 SLC37A4 SLC38A3 SLC38A6 SLC4A11
SLC4A4 SLC6A18 SLC6A19 SLC6A6 SLC7A11 SLC7A3 SLC7A5 SLC7A7 SLC9A2 SLCO2A1 SLCO3A1 SLCO5A1 SLTM SMAD3 SMAD7 SMIM3 SMOX SMS SMTNL2 SNX18 SOCS2 SOCS7 SORBS2 SORT1 SOWAHB
SOX11 SOX4 SOX6 SOX8 SOX9 SP8 SPACA7 SPAG5 SPATA13 SPATA24 SPATA7 SPINT1 SPNS2 SPNS3 SPP1 SPRY1 SPSB4 SRC SRD5A1 SS18L1 SSH3 ST14 ST6GAL1 ST8SIA1 ST8SIA2
ST8SIA6 STARD10 STARD5 STC1 STC2 STEAP1 STEAP2 STK38L STK4 STON2 STRBP STXBP2 STXBP6 SULT4A1 SUSD1 SUSD4 SVIP SVOP SYNE2 SYNRG SYPL2 SYT12 SYT13 SYT14 SYT2
SYT5 SYTL2 TAFA2 TAFA5 TAGLN2 TALDO1 TARBP1 TBC1D4 TBC1D9 TBL1XR1 TCIM TDRD9 TEC TFCP2L1 TFEC TFRC TGIF1 THUMPD3 TINAG TJP2 TKT TMEM100 TMEM135 TMEM170B TMEM171
TMEM176A TMEM176B TMEM178A TMEM229A TMEM231 TMEM252 TMEM35A TMEM51 TMEM59L TMEM63B TMEM82 TMPO TNC TNFAIP3 TNFRSF21 TNFSF15 TNFSF9 TNNT2 TOM1L1 TP53BP1 TP53I11 TPD52 TPI1 TRABD2B TRANK1
TRAPPC6A TRIB1 TRIM16 TRIM7 TRPM6 TRPS1 TSC22D1 TSHR TSHZ1 TSHZ2 TSPAN33 TSPAN8 TTLL7 TUBB4A TXNRD1 TXNRD3 UAP1 UBASH3B UBE2QL1 UBL3 UBXN10 UBXN2B UCP2 UGCG UGDH
UGT8 UHMK1 UNC119B UNC13A UNC13B UPP1 USH1C USP10 USP11 USP20 USP43 USP53 USP54 USP6NL UXS1 VAV3 VDAC1 VDR VEGFA VEPH1 VLDLR WDPCP WDR72 WFDC2 WFDC8
WNK3 WNT11 WNT2 WNT5A WNT7B WSB1 WWC1 WWOX YPEL2 ZBTB18 ZBTB38 ZBTB43 ZBTB8B ZDHHC13 ZKSCAN1 ZNF106 ZNF185 ZNF23 ZNF239 ZNF292 ZNF3 ZNF536 ZNF608 ZNF660 ZNF697
ZNRF3 ZPLD1 ZSCAN21 ZSWIM5 ZSWIM6

Decreased expression (1254):
A4GALT, AACS, ABCA1, ABCA9, ABCC5, ABCG2, ABHD4, ABI1, ABI3BP, ABTB2, ACACA, ACAP2, ACAP3, ACE, ACTA2, ACTB, ACTG1, ACTG2, ACVRL1, ACYP2, ADAM10, ADAM12, ADAM19, ADAM22, ADAM23,
ADAM33, ADAM8, ADAM9, ADAMTS10, ADAMTS12, ADAMTS15, ADAMTS2, ADAMTS4, ADAMTS5, ADAMTS6, ADAMTS7, ADAMTSL1, ADAMTSL5, ADARB1, ADCY1, ADCY4, ADCY7, ADCYAP1R1, ADD3, ADGRA2, ADGRD1, ADGRE1, ADGRL2, ADISSP, ADK,
ADORA2B, ADRA1D, AEBP1, AFF3, AGFG2, AGTPBP1, AGTR2, AHNAK, AHNAK2, AIDA, AIG1, AK5, AKT1, AKT2, AMDHD2, AMOTL1, ANAPC1, ANG, ANGPT2, ANGPT4, ANGPTL2, ANK2, ANKRD12, ANKRD28, ANKRD44,
ANTXR1, ANXA1, AOC3, AP2A2, AP3D1, APBA1, APBB2, APOE, APOL6, APPL2, ARAP1, ARF4, ARFGAP1, ARFGAP3, ARFGEF2, ARHGAP1, ARHGAP10, ARHGAP31, ARHGAP6, ARHGDIB, ARHGEF10, ARHGEF10L, ARHGEF25, ARHGEF6, ARMCX1,
ARMCX2, ARMCX3, ARMCX4, ARNT, ARPC1B, ARSA, ARSI, ASAP3, ASB10, ASIC3, ASPN, ASS1, ATAD2, ATL3, ATP10A, ATP2B1, ATP6V0D1, ATP6V0D2, ATP6V1H, ATP8B1, ATP8B2, ATXN10, AURKAIP1, AVPR1A, AZIN2,
B2M, B3GALNT1, B3GALT1, B3GLCT, B3GNT9, B4GALT1, B4GALT5, BAIAP2, BGN, BHLHE22, BMPER, BMPR1A, BMPR1B, BOC, BRINP3, BRIP1, BST2, C1orf198, C1orf21, C1orf54, C1QA, C1QB, C1QC, C1QTNF1, C1QTNF12,
C1QTNF2, C1QTNF5, C1QTNF6, C1RL, C3AR1, CACNA2D1, CACNG7, CALCRL, CALD1, CALHM2, CALU, CAMK1, CAMK2D, CAMK2G, CAMKK2, CAP2, CAST, CAVIN1, CAVIN2, CAVIN3, CCDC102A, CCDC152, CCDC3, CCDC68, CCL2,
CCN3, CCN4, CCN5, CCNE1, CD109, CD248, CD276, CD302, CD36, CD53, CD5L, CD63, CD80, CD84, CDC42EP2, CDC42EP3, CDC42EP4, CDC42EP5, CDHR1, CDK14, CDK16, CDKN1B, CDKN1C, CDON, CDR2L,
CELF2, CEMIP, CEPT1, CERK, CERS4, CFH, CFP, CH25H, CHFR, CHPF, CHPF2, CHRD, CHST11, CHST12, CHST14, CKAP4, CLCN7, CLDN15, CLEC7A, CLIP2, CLMP, CLN5, CLTC, CMTM3, CMYA5,
CNN2, CNOT12, COL11A1, COL12A1, COL14A1, COL15A1, COL16A1, COL1A2, COL24A1, COL3A1, COL4A1, COL4A2, COL4A5, COL5A1, COL5A2, COL5A3, COL6A1, COL6A2, COL6A3, COL8A1, COLEC12, COLGALT1, COPG1, COPZ1, COPZ2,
CORO1B, CPED1, CPT1A, CPXM1, CPXM2, CPZ, CREG1, CRIP1, CRISPLD2, CRTAP, CRYBG3, CSGALNACT1, CSGALNACT2, CSPG4, CSRP1, CTDSP2, CTSA, CTSB, CTSK, CTSS, CTSZ, CUL7, CXCL12, CXCL16, CYBB,
CYGB, CYP1B1, CYP20A1, CYP2F1, CYP7B1, CYTH3, DACT1, DACT3, DCBLD2, DCLK1, DCN, DDAH2, DDB1, DDR2, DENND4A, DHRS3, DIP2A, DISP1, DKK2, DLG1, DMD, DMPK, DNAI2, DNAJC1, DNAJC13,
DNM1, DNM2, DNPEP, DOCK11, DOCK2, DOCK9, DPEP1, DPP7, DPT, DPYSL3, DSE, DSEL, DSTN, DTNBP1, DTX3L, DTX4, DVL2, DYRK2, DYSF, E2F6, EBF1, EBF4, ECRG4, ECSCR, EDNRA,
EEF1G, EEF2, EEF2K, EFEMP1, EFEMP2, EFS, EHBP1, EHBP1L1, EHD2, EIF4B, EIF4E2, EIF4E3, EIF4G1, ELF2, ELMO1, ELOVL1, EMCN, EMILIN1, EML1, EML4, EMP1, EMP3, ENO2, ENPP1, ENPP2,
ENTPD2, EPB41L2, EPB41L3, EPHA3, EPHB2, EPHB3, EPN2, EPYC, ERAP1, ESM1, ESR1, ESYT1, ESYT2, EVA1B, EYA4, F11R, F2R, FABP3, FABP4, FADS1, FAM110B, FAM110C, FAM111A, FAM114A1, FAM124A,
FAM131A, FAM13C, FAM174C, FAM180A, FAM20C, FAM234A, FAP, FAT4, FBLN1, FBLN2, FBLN5, FBLN7, FBN1, FBN2, FBXL7, FBXO17, FBXO32, FCGRT, FDFT1, FDPS, FDXR, FER, FES, FEZ1, FGF14,
FGF2, FGFR2, FJX1, FKBP10, FKBP11, FKBP14, FKBP1A, FKBP5, FKBP7, FKBP9, FLCN, FLI1, FLOT1, FLOT2, FLRT2, FLT1, FMO1, FMO2, FMO3, FMOD, FMR1, FNDC3B, FNIP1, FNIP2, FOLH1,
FOXN2, FOXP1, FOXP2, FOXS1, FRZB, FSTL1, FXYD5, FYRD1, FZD1, FZD2, FZD7, G2E3, GAA, GAB2, GABRA3, GABRE, GALNT10, GALNT12, GALNT17, GALNT18, GALNT2, GAMT, GARRE1, GAS1, GAS6,
GAS7, GASK1B, GATA6, GBA1, GBX2, GDA, GDPD2, GFPT2, GGA2, GGT5, GGTA1, GIPC3, GJC2, GJD3, GLA, GLIPR1, GLIPR2, GLT8D2, GMNN, GNAS, GNG10, GNG12, GNG2, GNG8, GNGT2,
GNPDA1, GNPTAB, GNS, GOLGA2, GPNMB, GPR146, GPR153, GPR176, GPR39, GPR88, GPRC5B, GPSM2, GPX7, GRB10, GRB14, GREM2, GRIA4, GRK5, GRN, GSDMD, GSDME, GSN, GSTO1, GUCY1A1, GUCY1A2,
GUCY1B1, GULP1, GUSB, GYG1, GYPC, HAVCR2, HCLS1, HDGFL3, HDLBP, HEATR5A, HEBP1, HECW2, HEG1, HEXA, HGF, HHAT, HHIPL1, HIC1, HIF1A, HIPK3, HIVEP2, HMCN1, HMGCS1, HOOK3, HOXC6,
HOXC8, HS1BP3, HS2ST1, HS6ST2, HSPA12A, HSPA12B, HSPB7, HSPB8, HTATIP2, HTR2A, HTRA1, HTRA4, HVCN1, ID3, ID4, IDH1, IDI1, IFI27L2, IFI30, IFI35, IFIH1, IGDCC4, IGF1, IGF2BP3, IGF2R,
IGFBP3, IGFBP6, IGSF3, IKBIP, IL11RA, IL17RA, IL1R1, IL1RAPL1, IL27RA, IL36R, IL4R, IL6, IL6R, IL6ST, IMPACT, INHBB, INKA1, INPP5A, INSIG1, IPO4, IRAG1, IRAK3, IRF1, IRF7, IRF9,
ISCU, ISG15, ISLR, ISM1, ITGA11, ITGA8, ITGA9, ITGB1BP1, ITGB5, ITGBL1, ITPRID2, ITPRIPL2, ITSN1, IZUMO4, JADE1, JAM2, JAM3, JPH2, KALRN, KCNAB1, KCNE4, KCNT2, KCTD10, KCTD20, KDELR1,
KDELR2, KDELR3, KIAA0513, KIAA0930, KIDINS220, KIF26B, KLC1, KLF15, KLF4, KLF9, KLHL13, KLHL29, KLHL5, KSR1, LAMA2, LAMC1, LAMP1, LAMP2, LAPTM5, LARGE1, LARP1B, LARP6, LAYN, LBH, LBP,
LDB3, LDLR, LEPROT, LGALS1, LGALS3BP, LGALS9, LGALSL, LGI2, LIFR, LIMA1, LIMCH1, LIMK2, LIPA, LIX1L, LMAN1, LMOD1, LOX, LOXL1, LOXL4, LPAR1, LPL, LRCH1, LRCH2, LRFN4, LRP3,
LRRC75A, LRRN4CL, LTBP1, LTBR, LTC4S, LUM, LUZP1, LY86, LYST, LZTS2, MACF1, MAGED2, MAGI3, MAN1A1, MAN1C1, MAN2A1, MAN2A2, MAN2B1, MAOA, MAP1LC3B, MAP2, MAP3K3, MAP3K8, MAP4K4, MAP6,
MAPK12, MAPK8IP1, MARCKS, MARCO, MARVELD1, MATN2, MBD1, MCAM, MCM6, MCOLN1, MDFIC, MEF2C, MEIS1, MERTK, METRNL, METTL24, MFAP2, MFAP4, MFAP5, MFSD11, MGAM, MGAT3, MGLL, MGP, MICAL1,
MINDY2, MITF, MLANA, MLKL, MMD, MMP11, MMP14, MMP17, MMP19, MMP2, MMP23B, MMP27, MPDZ, MPP1, MPRIP, MRAS, MRC1, MRC2, MRGPRF, MROH1, MS4A7, MSRB3, MST1R, MTCH1, MTHFR,
MTSS1, MVD, MVK, MXD4, MXRA7, MXRA8, MYADM, MYCBP2, MYH10, MYH11, MYL9, MYO10, MYO1B, MYO1C, MYO5A, NAALAD2, NAB2, NACAD, NAGA, NBL1, NCKAP1, NCOA3, NCOA4, NDRG4, NECTIN2,
NEDD4, NEK6, NELL2, NEO1, NEXN, NFATC4, NHS, NIBAN1, NIBAN2, NID1, NID2, NKAIN3, NKAIN4, NLN, NNMT, NOD1, NPC1, NPC2, NPR1, NPR3, NPTN, NPY1R, NR2F1, NR4A1, NRP2,
NSG1, NT5DC2, NUMBL, NUP93, NXN, NYNRIN, OAF, OBSL1, OGFR, OGN, OLFML2B, OLFML3, OLR1, OSBPL1A, OSBPL5, OSMR, OXCT1, P2RX4, P3H1, P3H3, P4HA3, PABPC4, PABPC4L, PALLD, PALM,
PALM2AKAP2, PALS2, PAPPA, PAPSS2, PAQR4, PARP12, PARP14, PARP3, PARP8, PARVA, PAWR, PBX3, PCBP4, PCDH10, PCDH11X, PCDH18, PCDH7, PCDH9, PCDHB14, PCDHB15, PCDHGA4, PCDHGB1, PCDHGC3, PCOLCE, PCOLCE2,
PCYT1A, PCYT2, PDE1A, PDE3A, PDE7B, PDGFRA, PDGFRB, PDGFRL, PDIA3, PDIA5, PDLIM2, PDLIM5, PDZRN3, PEAR1, PEDS1, PGR, PGRMC2, PHACTR1, PHETA2, PI15, PID1, PIEZO2, PIK3CD, PIK3R1, PIK3R3,
PIK3R5, PIM1, PIP4K2A, PIP4P1, PIR, PITRM1, PJA2, PKD1, PKDCC, PKNOX2, PLA2G15, PLA2G4A, PLA2R1, PLAC9, PLAGL1, PLCE1, PLCG1, PLCL2, PLD3, PLEKHF1, PLEKHO2, PLIN4, PLPP1, PLPP3, PLS3,
PLSCR4, PLTP, PLXNA4, PMP22, PNLDC1, PNP, PODN, POFUT1, POFUT2, POGLUT3, PON3, POR, POSTN, PPARG, PPEF1, PPFIA1, PPIC, PPM1M, PPP1R12B, PPP1R3A, PPP1R3D, PRELP, PRICKLE1, PRKAB2, PRKAR2A,
PRKG1, PRNP, PROS1, PRRX1, PRSS23, PRUNE2, PSMB8, PTCH2, PTGFR, PTGIS, PTGS1, PTN, PTP4A3, PTPN11, PTPN9, PTPRA, PTPRC, PTPRF, PTPRQ, PTPRZ1, PUSL1, PYGB, QSOX1, RAB15, RAB1A,
RAB27B, RAB29, RAB30, RAB31, RAB32, RAB3IL1, RAB7B, RAI14, RAP1B, RAPH1, RARG, RASA3, RASA4, RASL11A, RASSF2, RASSF8, RBFOX2, RBMS1, RBMS3, RBP1, RCN1, RCN3, RCOR3, RECK, RENBP,
RERG, RESF1, REX1BD, RFTN1, RFTN2, RGL1, RGS10, RGS2, RHOJ, RHOQ, RIGI, RIPK3, RNASE4, RNASEL, RNF144A, RNF19B, RNF213, ROCK1, ROR1, ROR2, RPL3, RPL4, RPP25, RPS15, RPS20,
RPS28, RPS6KA4, RPS6KB1, RPS6KC1, RRAGC, RRBP1, RRM1, RSPO3, RSU1, RTL1, RUNX1T1, RXRA, S100A4, S100B, S1PR2, S1PR3, SAMD5, SAR1A, SC5D, SCAP, SCARA3, SCARB2, SCN1B, SCN7A, SCPEP1,
SCRN1, SDC1, SDC2, SEC14L1, SEC23IP, SEC24D, SEC31A, SELENOM, SELENON, SELENOP, SELENOW, SEMA3A, SEMA3D, SEPTIN2, SEPTIN8, SEPTIN9, SERF2, SERPINF1, SERPINH1, SERTAD4, SETBP1, SFRP1, SFRP2, SGCE, SGPP1,
SGSH, SH3BGRL, SH3BP5, SH3GL1, SH3GLB1, SH3PXD2A, SHANK3, SHC1, SHC2, SHOX2, SIDT2, SIPA1L2, SIRPA, SIX1, SLC11A1, SLC16A9, SLC18A1, SLC1A5, SLC1A6, SLC22A17, SLC24A3, SLC2A13, SLC38A10, SLC38A2, SLC43A1,
SLC43A3, SLC44A1, SLC44A2, SLC45A3, SLC4A2, SLC61A1, SLC66A2, SLC66A3, SLC6A7, SLC6A8, SLC7A2, SLC8A1, SLC8B1, SLIT2, SLIT3, SLK, SMC4, SMOC1, SMOC2, SNAI1, SNCG, SNED1, SNRK, SNTA1, SNTB2,
SNTG1, SNX12, SNX33, SNX8, SNX9, SOCS3, SOCS5, SOD3, SORD, SOX5, SP100, SPAG9, SPARC, SPARCL1, SPECC1, SPECC1L, SPHK1, SPRY2, SPSB2, SPTA1, SPTAN1, SPTBN1, SQLE, SRPRA, SRPX,
SSBP2, SSC5D, ST3GAL5, STAB1, STAM2, STAR, STARD9, STAT1, STAT2, STAT3, STAT6, STBD1, STEAP3, STING1, STMP1, STRN, STX2, STXBP5, SULF1, SULF2, SUN2, SVEP1, SVIL, SWAP70, SYK,
SYNC, SYNE1, SYNJ2, SYNPO2, SYTL5, TACC1, TAMALIN, TANC1, TAP1, TAPBP, TBC1D17, TBC1D20, TBC1D2B, TBKBP1, TBX15, TBX18, TBXA2R, TCEA3, TCF7L2, TCIRG1, TENM3, TENT2, TENT5B, TFPI2, TGFB2,
TGFBI, TGFBR3, THBD, THBS2, THBS3, THRA, THY1, TIMP2, TIMP3, TJP1, TLE4, TLL1, TLR4, TMBIM1, TMED1, TMED3, TMEFF1, TMEM106A, TMEM119, TMEM140, TMEM150A, TMEM156, TMEM196, TMEM263, TMEM39A,
TMEM45A, TMEM47, TMEM86A, TMEM87B, TMEM97, TMIGD3, TMSB4X, TMTC3, TNFAIP2, TNFRSF1A, TNFRSF1B, TNFSF11, TNFSF8, TNXB, TPM2, TPRG1L, TPST1, TRAFD1, TREM2, TRNP1, TRPC4AP, TRPM7, TRPV2, TSC22D3, TSPAN2,
TSPAN4, TTC19, TTC39B, TVP23A, TWIST1, TWIST2, TXNDC5, TXNIP, TYRO3, TYROBP, UAP1L1, UBA7, UBE2L6, UBE2R2, USP18, USP25, UST, VAMP5, VASH2, VAV2, VAX2, VCAM1, VCAN, VCL, VDAC2,
VEGFD, VGLL3, VPS26A, VSIR, WASHC2C, WASHC5, WDFY2, WEE1, WIPI1, WTIP, XAF1, XDH, ZBTB46, ZBTB47, ZBTB7C, ZCCHC24, ZDHHC2, ZEB1, ZEB2, ZFP36, ZFPM2, ZFTA, ZNF25, ZNF280B, ZNF346,
ZNF521, ZNF655, ZNF791, ZNHIT6

Set: GSE150669_2_v_3_roxadustat_mouse
sca1macs control 21tage mesenchymal stem cell like kidney marker sca1+ time (day) 21 primary mouse vs sca1macs roxa 21 tage mesenchymal stem cell like kidney marker sca1+ time (day) roxadustat primary mouse (RummaGEO, )
Study: GSE150669
Link: https://rummageo.com/term-search?q=GSE150669
